Next-Generation Experience Significant Pqbp1 GSE44402 1
Mus musculus, Enrichr library RNAseq Automatic GEO Signatures Mouse

Study: GSE44402
Set type: genes differentially expressed between conditions of a GEO RNA-seq study

Up-regulated or higher (250):
6430548M08Rik, Abca2, Abca7, Acadvl, Acan, Acta2, Actn1, Adgra1, Adissp, Agfg2, AI854703, Aldh4a1, Ankrd52, Anxa1, Anxa2, Anxa3, Anxa5, Arl2, Arpp21, Atp1a3, Baiap2l2, Bak1, Bdnf, Begain, Bgn,
Blcap, C1qtnf4, Ca11, Cacna1i, Camta2, Carmil3, Caskin1, Casz1, Cavin1, Cbarp, Cbx4, Cbx6, Ccdc80, Ccdc92, Ccn4, Cd248, Cdc34, Cdhr1, Cdkn1a, Cdkn2d, Chpf2, Chst15, Cltb, Cnnm1, Col4a1,
Col4a2, Col5a2, Col8a1, Cox6a2, Cplx1, Cpne8, Creld1, Crh, Crocc2, Csdc2, Csf2ra, Cx3cl1, Cxcl10, Cyp46a1, D130043K22Rik, Dact3, Dcaf12l1, Ddn, Dennd6b, Diras1, Dmtn, Dnajc16, Dus3l, Dusp26, Dusp4,
Dusp5, Efemp1, Efnb3, Ehbp1l1, Ehd3, Emc10, Emilin1, Eml2, Eno2, Epha8, Esrrg, Fam131a, Fam163b, Fam219a, Fam234a, Fbln5, Fbxl16, Fgd2, Fgf11, Fmod, Fos, Fosb, Foxc1, Frs3, Fstl1,
Furin, G6pc3, Gaa, Gabarapl1, Gas6, Gfra4, GM10719, Gm4735, Golga7b, Gpi1, Gpr153, Gpr61, Grin2d, Hacl2, Hcn2, Hspb1, Hspg2, Iba57, Icam5, Igfbp7, Ikzf4, Impact, Inpp5a, Iqsec3, Itm2c,
Kcnab2, Kcnc3, Kcnh3, Klc2, Klhdc8b, Lamc2, Lamc3, Larp1, Ldhb, Ldlr, Loxl1, Loxl2, Lrrc28, Lynx1, Maff, Magel2, Map3k10, Mapre3, Mcam, Megf6, Mthfd2, Myh11, Myl12a, Myl9, Myo1c,
Mypop, Mzf1, Nefh, Nmt1, Nptx2, Nr4a1, Nrsn2, Nrxn2, Ogdh, Ogn, Otof, P2ry14, P4ha2, P4htm, Pak6, Palld, Panx2, Papln, Pcsk1n, Pde4a, Pdlim7, Phf1, Phlda3, Phyhip, Plekha1,
Plekhh3, Pmvk, Ppp1r15a, Ppp6r1, Ptprn, Tns1, Rasd2, Rasgrf1, Rasgrp1, Rcan2, Reg3a, Rell2, Rem2, Rimbp2, Rit2, Rtn4rl1, Samd10, Scrt1, Sez6l2, Sgsm1, Shank3, Slc12a5, Slc17a7, Slc25a25, Slc25a35,
Slc25a42, Slc45a1, Slc6a7, Slc6a8, Slc7a8, Slc9a5, Smap2, Snph, Snrk, Snrpn, Speg, Spock2, Sprn, Srxn1, Stac2, Sumf2, Synpo, Tarbp2, Tbc1d22b, Tdrp, Tgfb1i1, Tgfb3, Thbs3, Them6, Tinagl1,
Tmem145, Tmem151b, Tmem163, Tmem179, Tmem184b, Tmem191, Tmem25, Tmem255a, TMEM28, Tmem94, Tnfrsf12a, Tppp3, Trib1, Trp53inp2, Tuba4a, Vat1, Vcl, Vtn, Whamm, Wipf3, Zbtb47, Zdhhc7, Zer1, Zfp385a, Zranb2

Down-regulated or lower (250):
Acsl4, Actn4, Adgrb3, Ado, Aff4, Agfg1, Aif1l, Ak4, Aldoc, Alg10, Amot, Ankib1, Apaf1, Arhgap1, Arhgap19, Arl10, Arpp19, Asnsd1, Asrgl1, Atp1a2, B3gnt5, Cables2, Cacna2d1, Cadm1, Camsap1,
Caprin1, Casp3, Cbfb, Cbl, Cbll1, Cbx5, Ccnd1, Ccndbp1, Cd164, Cdc42se2, Cdh2, Cdkl5, Cfap418, Cggbp1, Chp1, Cip2a, Clptm1l, Cnot6, Cntln, Coa5, Copa, Csnk1d, Cttnbp2nl, Dars1, Dbi,
Dcn, Dctd, Ddias, Dync1li2, Edem1, Eeig2, Eif4g2, Eif5a2, Eml1, Eml4, Erlin2, Extl3, Fabp7, Faim2, Fam171b, Fam217b, Fam91a1, Fgfr1, Fgfr3, Fhip2a, Fktn, Fmnl2, Fnbp1l, Fsaf1, Fsd1l,
G3bp2, Gcc1, Gfpt1, Gnai3, Gnal, Gng12, Gorab, Gpr139, Gpt2, Gtf2e1, H2ac25, H3f3b, Hif1an, Hnrnpa1, Hs2st1, Id2, Igf2bp2, Il17rd, Ipmk, Kars1, Kcnip2, Kcnv1, Kctd10, Kctd4, Kitl,
Klhdc10, Klhdc2, Lifr, Limch1, Tgs1, Lix1l, Lpcat1, Lrrc8b, Lsm11, Luzp2, Mad2l2, Map1lc3b, Map3k7, Map4k5, Mapk8, Mbtd1, Mcur1, Mfap1a, Mfge8, Mfsd1, Mib1, Mob1a, Msh2, N4bp2, Nap1l1,
Ncan, Ncor1, Nectin3, Nedd4, Neurod1, Nfe2l3, Nkd2, Npm1, Nsd2, Oaz2, Oga, Opcml, Otud6b, Pak5, Pdgfra, Pdss2, Peli2, Pgm2l1, Pgm3, Phax, Phf6, Phtf2, Picalm, Plxnc1, Pnma2,
Poglut1, Pqbp1, Prdx6, Prps1l3, Prps2, Psmd12, Ptn, Ptprz1, Rab8b, Rad23b, Rala, Ralgps2, Rap2c, Raver2, Rbfox2, Rbpj, Rgs9bp, Rhoa, Rlbp1, Rpgrip1l, Rprd1a, Rprm, Rspo3, Rspry1, Sacm1l,
Sall3, Scd2, Scrg1, Scyl2, Sec61a1, Seh1l, Sema6a, Septin11, Serf1, Serinc5, Serpini1, Sertad4, Setd7, Sez6l, Shisa2, Sike1, Rfc1, Slc1a3, Slc29a3, Slc36a4, Slc38a3, Slc41a2, Slco5a1, Smarcc1, Smim7,
Snx30, Snx9, Sox10, Sox9, Spats2, Ssx2ip, St6galnac3, Stk32a, Syne2, Syt14, Tbc1d24, Tceal9, Tcf4, Tdrd3, Tes, Thap12, Tmem164, Tmem168, Tnik, Tnks2, Tnpo1, Tnr, Tns3, Topors, Tor1aip2,
Traf6, Trim2, Tspan5, Twsg1, Ubtd2, Umps, Urb2, Usp33, Vcam1, Vcan, Wdr45b, Wnk1, Xpot, Xylt1, Zbtb41, Zcchc24, Zeb2, Zfp36l1, Zfp451, Zfp597, Zfp652, Zfp697, Zfp704, Zfp715, Zfp760
